Organism: Homo sapiens
Source: Enrichr library LINCS L1000 Chem Pert
Set type: genes differentially expressed after treatment with a drug or compound
Resource: https://clue.io/

Up-regulated or higher (136):
- ACTL6B (actin like 6B)
- AKAP8L (A-kinase anchoring protein 8 like)
- AKIRIN2-AS1
- ANKRD10 (ankyrin repeat domain 10)
- ANXA2P1 (annexin A2 pseudogene 1)
- ANXA2P2 (annexin A2 pseudogene 2)
- APEH (acylaminoacyl-peptide hydrolase)
- APOE (apolipoprotein E)
- AQP1 (aquaporin 1 (Colton blood group))
- ARHGEF3 (Rho guanine nucleotide exchange factor 3)
- ARID4B (AT-rich interaction domain 4B)
- ATP1A1 (ATPase Na+/K+ transporting subunit alpha 1)
- AURKA (aurora kinase A)
- B3GNT1
- BBX (BBX high mobility group box domain containing)
- BEX4 (brain expressed X-linked 4)
- BMP8A (bone morphogenetic protein 8a)
- BNC2 (basonuclin zinc finger protein 2)
- BSPRY (B-box and SPRY domain containing)
- BTD (biotinidase)
- C11ORF48
- CACNA1B (calcium voltage-gated channel subunit alpha1 B)
- CALM3 (calmodulin 3)
- CAPN10 (calpain 10)
- CAPN11 (calpain 11)
- CCDC92 (coiled-coil domain containing 92)
- CCL25 (C-C motif chemokine ligand 25)
- CCNA2 (cyclin A2)
- CDC14B (cell division cycle 14B)
- CDH3 (cadherin 3)
- CDHR1 (cadherin related family member 1)
- CENPC (centromere protein C)
- CEP76 (centrosomal protein 76)
- CEP97 (centrosomal protein 97)
- CILP (cartilage intermediate layer protein)
- CLEC16A (C-type lectin domain containing 16A)
- CMAS (cytidine monophosphate N-acetylneuraminic acid synthetase)
- CNMD (chondromodulin)
- COPS8 (COP9 signalosome subunit 8)
- CPD (carboxypeptidase D)
- CTRB2 (chymotrypsinogen B2)
- CYLD (CYLD lysine 63 deubiquitinase)
- CYP2R1 (cytochrome P450 family 2 subfamily R member 1)
- DDX28 (DEAD-box helicase 28)
- DICER1 (dicer 1, ribonuclease III)
- DTNA (dystrobrevin alpha)
- DVL1 (dishevelled segment polarity protein 1)
- DYNC1LI1 (dynein cytoplasmic 1 light intermediate chain 1)
- EDA (ectodysplasin A)
- EI24 (EI24 autophagy associated transmembrane protein)
- ELAC2 (elaC ribonuclease Z 2)
- ENPP1 (ectonucleotide pyrophosphatase/phosphodiesterase 1)
- EP300 (EP300 lysine acetyltransferase)
- ERLIN1 (ER lipid raft associated 1)
- FABP5 (fatty acid binding protein 5)
- FN1 (fibronectin 1)
- FNBP1 (formin binding protein 1)
- FOXC2 (forkhead box C2)
- GJB3 (gap junction protein beta 3)
- GPR107 (G protein-coupled receptor 107)
- GYG2 (glycogenin 2)
- HAVCR1 (hepatitis A virus cellular receptor 1)
- HLF (HLF transcription factor, PAR bZIP family member)
- HMOX1 (heme oxygenase 1)
- HNRNPDL (heterogeneous nuclear ribonucleoprotein D like)
- HSP90B1 (heat shock protein 90 beta family member 1)
- HSPH1 (heat shock protein family H (Hsp110) member 1)
- IGF1R (insulin like growth factor 1 receptor)
- IGFBP1 (insulin like growth factor binding protein 1)
- IL6ST (interleukin 6 cytokine family signal transducer)
- INHBE (inhibin subunit beta E)
- ISOC1 (isochorismatase domain containing 1)
- ITGB1 (integrin subunit beta 1)
- ITGB5 (integrin subunit beta 5)
- JUN (Jun proto-oncogene, AP-1 transcription factor subunit)
- KCNK5 (potassium two pore domain channel subfamily K member 5)
- KIF5C (kinesin family member 5C)
- LAP3 (leucine aminopeptidase 3)
- LOX (lysyl oxidase)
- LSM14A (LSM14A mRNA processing body assembly factor)
- MAPKAPK5-AS1 (MAPKAPK5 antisense RNA 1)
- MAPRE3 (microtubule associated protein RP/EB family member 3)
- MELK (maternal embryonic leucine zipper kinase)
- MNAT1 (MNAT1 component of CDK activating kinase)
- MPC2 (mitochondrial pyruvate carrier 2)
- NCK1 (NCK adaptor protein 1)
- NPAS2 (neuronal PAS domain protein 2)
- NPEPL1 (aminopeptidase like 1)
- NPTN (neuroplastin)
- NR0B1 (nuclear receptor subfamily 0 group B member 1)
- NR0B2 (nuclear receptor subfamily 0 group B member 2)
- NR3C1 (nuclear receptor subfamily 3 group C member 1)
- NREP (neuronal regeneration related protein)
- NUDT21 (nudix hydrolase 21)
- OAT (ornithine aminotransferase)
- PHGDH (phosphoglycerate dehydrogenase)
- PKLR (pyruvate kinase L/R)
- PLCE1 (phospholipase C epsilon 1)
- PLXDC1 (plexin domain containing 1)
- PLXNA1 (plexin A1)
- PPP1R14B (protein phosphatase 1 regulatory inhibitor subunit 14B)
- PPP2R5B (protein phosphatase 2 regulatory subunit B'beta)
- PRR5 (proline rich 5)
- PRSS23 (serine protease 23)
- PRUNE1 (prune exopolyphosphatase 1)
- PSMB5 (proteasome 20S subunit beta 5)
- PTK2B (protein tyrosine kinase 2 beta)
- PTPRJ (protein tyrosine phosphatase receptor type J)
- PXDC1 (PX domain containing 1)
- REG1CP (regenerating family member 1 gamma, pseudogene)
- RFX1 (regulatory factor X1)
- RGS5 (regulator of G protein signaling 5)
- RPA1 (replication protein A1)
- RPL18 (ribosomal protein L18)
- RREB1 (ras responsive element binding protein 1)
- SIKE1 (suppressor of IKBKE 1)
- SLC27A3 (solute carrier family 27 member 3)
- SLC30A3 (solute carrier family 30 member 3)
- SMC3 (structural maintenance of chromosomes 3)
- SMG7-AS1 (SMG7 antisense RNA 1)
- SNHG20 (small nucleolar RNA host gene 20)
- SOX11 (SRY-box transcription factor 11)
- SPPL2B (signal peptide peptidase like 2B)
- SYNGR3 (synaptogyrin 3)
- SYNRG (synergin gamma)
- TAF4 (TATA-box binding protein associated factor 4)
- TANK (TRAF family member associated NFKB activator)
- TBPL1 (TATA-box binding protein like 1)
- TF (transferrin)
- TGM3 (transglutaminase 3)
- UBQLN2 (ubiquilin 2)
- UBR7 (ubiquitin protein ligase E3 component n-recognin 7)
- WASHC3 (WASH complex subunit 3)
- WFDC8 (WAP four-disulfide core domain 8)
- XPNPEP1 (X-prolyl aminopeptidase 1)
- ZNF586 (zinc finger protein 586)

Down-regulated or lower (67):
ABCC6 ABCC8 ABCG1 ACAT1 AIMP2 ALAS1 ARFIP1 ARHGAP25 ASAP3 ASB1 ASGR1 ASGR2 ATP5MG ATP9A AXIN1 BCL7A BCR BLMH BLOC1S1 BRCA2 CAB39 CAMK1G CD33 CD52 CDC14B
CDK6 CHRNG CTAG2 CTBP2 CTNNA1 CTTN DAXX DDR1 DNAJC7 EFNA4 EGFR FAM162A FKBP4 FN3K FZD7 GAB2 GATA3 GH1 GSDME H1-10 HESX1 ID3 ID4 IL1R1 JMJD6
LARP1 LPGAT1 NIBAN1 NPBWR2 OXCT1 PLEKHM1 PMP22 PSMG1 RAC2 RFX5 RPN1 SOCS2 SYPL1 XPO7 ZNF821 ZNF83 ZNF862

Gene set: CPC006 H1299 6H-arachidonyl trifluoro-methyl ketone-80.0
